Organism: Rattus norvegicus
Source: Enrichr library DrugMatrix
Set type: genes differentially expressed in rat or human cells and tissues after a compound
Resource: https://ntp.niehs.nih.gov/drugmatrix/

Up-regulated or higher (311):
Abhd14b, Acaa1b, Acad8, Acox2, Acsl4, Adh4, Adi1, Adss2, Aifm1, Ak3, Ak4, Akr1a1, Akr1d1, Akr7a3, Aldh3a2, Amacr, Ap2m1, Apcs, Apoa1, Apoa2, Apoc1, Arf4, Arf5, Arl8b, Asgr1,
Asgr2, Atp5f1d, Atp5pb, Atp6ap2, Atp6v1f, Bcas2, Bri3, Bsg, Btf3, Bzw1, C1qbp, C2, C4bpa, C5h1orf50, C9, Canx, Ccdc86, Ccng1, Ccs, Cd302, Cd3d, Cdc42, Cdh1, Cdkn1a, Cdo1,
Cebpa, Cela1, Cert1, Ces1c, Cfi, Cib1, Cldn3, Clu, Cnn3, Col18a1, Copb2, Cops9, Copz2, Cp, Cpt1a, Cr1l, Creg1, Crym, Cstb, Ctsd, Cyb5a, Cycs, Cyp2c11, Cyp2c22, Cyp2c6,
Cyp2e1, Cyp3a18, Decr1, Dmgdh, Dnaja2, Uox, Dpys, Dsp, Dynll2, Echs1, Ei24, Eif4ebp1, Emc3, Enpp2, Epcam, Ephx1, Etf1, Ethe1, Exosc5, F10, Fabp7, Fah, Fam98a, Farsb, Fbxo9,
Fcgrt, Fh, Fkbp1a, Fmo1, Fmo5, Ftcd, Gamt, Gchfr, Gclm, Gdi2, Gemin6, Gjb1, Glyatl2, Gne, Golga7, Grhpr, Grpel1, Gsr, Gsta2, Gstm1, Gsta3, Guk1, Gys2, Hacl1, Havcr1, Herpud1,
Hibadh, Hmgn1, Hnrnpa1, Hprt1, Hsd17b2, HSD3B, Hsd3b7, Hspa8, Iars1, Immt, Imp3, Ipo7, Itih3, Itih4, Itpa, Ivns1abp, Jade1, Klf9, Pnp, Klkb1, Lamp2, Lamtor2, Lcat, Ldhal1, LOC679725,
LOC685548, Lrp11, Lrpprc, Lsr, Lyplal1, Lyve1, Mat1a, Mbl1, Mdh2, Mgmt, Mpnd, Mpst, Mrfap1, Mrpl17, Mrpl43, Mrps12, Mst1, Mtarc2, Myadm, Ndufa10l1, Ndufa5, Ndufb11, Ndufs7, Nfe2l2, Nipsnap1,
Nipsnap3a, Nit1, Nlrp6, Nme2, Npm1, Nqo1, Nr0b2, Nr1i2, Nrbp2, Nudt21, Pacc1, Park7, Pdia3, Pemt, Pfkfb1, Pgam1, Pgcka1, Pgghg, Pgrmc1, Phlda3, Pigu, Plau, Plbd2, Plg, Plk2,
Plpp2, Pnrc2, Pold4, Pole4, Polr2i, Pon2, Ppp1cc, Ppp2r1b, Prdx4, Proc, Psma6, Psmd4, Psme2, Ptgis, Ptgr1, Pttg1ip, Pum3, Pxmp4, Rab29, Rab3ip, Rab5if, Rack1, Rdh16, Retsat, RGD1563521,
RGD1564906, Rnase4, Rnasek, Rnf128, Rpl12, Rpl18, Rpl23, Rpl39, Rpl6, Rps10, Rps20, Rps8, Rpsa, Rraga, Sar1b, Sdf4, Sec11a, Selenof, Selenoi, Sephs2, Serpina3n, Shfl, Skap2, Slc10a1, Slc22a1,
Slc25a10, Slc25a20, Slc25a3, Slc25a30, Slc25a33, Slc27a2, Slc2a2, Slc37a4, Slc38a3, Slc3a2, Slc40a1, Slc6a13, Smim14, Snrpel1, Snw1, Sod1, Spp2, Srm, Srsf11, Ssr2, Stap2, Stard10, Stat3, Stbd1, Stmp1,
Stradb, SULT1C1, Sult1e1, Swi5, Tacr1, Taldo1, Tcp1, Timm23, Timm8a1, Tm4sf4, Tmbim6, Tmem205, Tpt1, Tram1, Trir, Tspan12, Txn1, Uba2, Ube2b, Ubl3, Ugt2b15, Ung, Upb1, Uqcrc2, Urah,
Vdac2, Vtn, Wbp2, Wdr12, Wfdc2, Xirp1, Xylb, Yipf5, Zfand6, Zfp598

Down-regulated or lower (289):
Abcb11, Abcc6, Abi1, Abtb2, Acaa2, Acly, Acox1, Acp2, Acsl1, Acsl3, Acss2, Acta2, Adamts1, Adh1c, Adipor2, Adora3, Adtrp, Agpat2, Ahcy, Akr1c14, Alas2, Alb, Anapc2, Anpep, Apoa5,
Arap1, Arhgef19, Asic3, Tat, Atf3, Atp1b1, Atp5f1a, Atp5f1c, Atp5mc1, Atp5mc3, Avpr1a, Azgp1, Baat, Babam2, Bach1, Bmal1, C18h18orf32, C1qa, C1qb, C1qc, C3, C4bpb, Ca3, Cavin3, Cbs,
Ccl6, Cd14, Cd74, Ces1e, CES5, Chka, Cib2, Cisd1, Clpx, Comt, Cope, Cops4, Cox5a, Cox7b, Cpb2, Cpn1, Creld2, Csde1, Csrp1, Cxcl1, Cxcl12, Cxxc5, Cyp2a2, Cyp3a23-3a1, Cyp51,
Dapk1, Dcxr, Depp1, Dnajc15, Dnajc3, Dnase1l3, Dpyd, Ebp, Echdc2, Eci3, Eef1b2, Egfr, Ehhadh, Eif4g2, Eif5, Emc2, Enpp3, Esd, Etfb, Fabp1, Fads1, Fads2, Fam120a, Fasn, Fbp1,
Fbxw5, Fcna, Fdft1, Fetub, Fgb, Fth1, G0s2, G6pc1, Gbe1, Gc, Gck, Gckr, Gda, Ghdc, Gldc, Glod5, Gnmt, Gstt3, Gucy1b2, Hao2, Hebp1, Helz2, Hmga2, Hmgcs1, Hp,
Hrg, Hsd17b10, Hspa5, Ibsp, Idi1, Ier2, Inhbe, Inmt, Insig2, Irf2bpl, Isca2, Katnbl1, Kcna2, Khk, Kmt2b, Lactb2, Ldha, Litaf, Lman1, LOC100125365, LOC120101643, LOC302085, Lrp1, Lypla1, Mag,
Maob, Map2k5, Me1, Mfsd2a, Mgst1, Mrpl15, Mrps23, Mrps5, Msmo1, Msrb1, Mvd, Myh9, Ndufb8, Ndufv2, Nit2, Nlgn2, Notch2, Nr1h4, Nrep, Nsdhl, Orm1, Osgin1, Pah, Papss2, Pck1,
Pdia5, Pecr, Pet100, Pfdn1, Pgk1, Pgrmc2, Phb2, Pigr, Pklr, Plpp3, Pmvk, Pnrc1, Pon1, Popdc2, Ppa1, Ppp1r3c, Ppp4r3a, Prdx1, Prdx2, Prelid1, Prg2, Prodh2, Prph, Psma5, Psmb3,
Psmb4, Psmb7, Psmc2, Psmd13, Psmd2, Psme4, Pts, Pxmp2, Rab17, Rab38, Ran, Rarres2, Rbm10, Rbm8a, Rbp1, Rcbtb2, Rcl1, Rdh7, RGD1309362, RGD1561181, RGD1565157, Rida, Rpl29, Rpl32, Rpl35a,
Rps11, Rps15, Rps17, Rps19, RT1-Da, S100a9, Samm50, Sc5d, Sdhb, Selenop, Serp1, Serpina10, Serpina3c, Serpina3m, Serpind1, Serping1, Sert1, Sigmar1, Slc19a2, Slc22a7, Slc25a25, Slc38a2, Slc39a8, Slco2b1, Slpi,
Smad5, Smpd1, Sparc, Spcs3, Srd5a1, Srsf5, St3gal6, Stac3, Stt3b, Sult2a1, Dst, Sumo3, Tbce, Tent2, Tfrc, Tgoln2, Timm10, Timm13, Tm9sf2, Tmcc2, Tmed7, Tmem14c, Tmem150a, Tmem97, Tnfaip1,
Tpsb2, Tsc22d1, Tsku, Tst, Tyrobp, Ube2l6, Uqcrh, Uso1, Usp14, Vkorc1, Wdr83os, Xpo7, Zfp36l1, Znrf1

Gene list: Carmustine-4 mg/kg in Corn Oil-Rat-Liver-5d
